# Twist1 Activates Host Enable GSE135878 1

Organism: Mus musculus
Source: Enrichr library RNAseq Automatic GEO Signatures Mouse
Set type: genes differentially expressed between conditions of a GEO RNA-seq study

Up-regulated or higher (250):
1810010H24Rik, 4930526A20Rik, Abat, Abcc5, Abcc6, AC149090.1, Ace2, Acp5, Adamts13, Agfg2, Agpat3, Ahsg, AI464131, Aifm3, Aldh16a1, Aldoc, Amdhd2, Angptl2, Ank3, Aph1a, Apoa1, Apoh, Aqp11, Arfgap3, Arhgef7,
Asah1, Asap3, Atg13, Atg4a, Atp10d, Atp5mc2, Atp6v0a1, Atp7a, AU040320, Bcl2l1, Bsdc1, C1rl, C2, Ca5a, Camk2n1, Capn10, Ccl9, Cd9, Cdip1, Chil3, Clcn3, Cldn14, Cmip, Cmtm8, Cnppd1,
Col18a1, Colgalt2, Comp, Coxfa4l2, Cpm, Cryz, Ctdsp2, Ctnnbip1, Dennd3, Dhdds, Dhrs9, Dpy19l3, Dynlt1c, Dyrk1b, Eef2k, Efna3, Egln1, Lbp, Ell, Esx1, F11, Fads6, Fah, Fam20a, Fam20c,
Fam221b, Fbxo10, Fcho1, Flvcr2, Fn1, Fto, Furin, Gaa, Galns, Galnt11, Gba1, Glb1l, Glmp, Gm10263, Gm11942, Gm14667, GM43796, Gm8113, Gm8624, Gm8752, Gns, Gpld1, Gprc5c, Grina, Grn,
Gstt1, Gtpbp2, Gys2, Hba-a2, Hexb, Hpcal1, Hsd3b1, Hydin, Hyi, Dap, Idh2, Igfbp1, Il22ra1, Il4ra, Il6ra, Insr, Itih3, Itm2c, Rbp2, Klf13, Klhl25, Klhl3, Limd2, Lipc, Lrrc3,
Maff, Man2a1, Man2b1, Map2k6, Mast3, Mgarp, Mgrn1, Mocs1, Mpv17, Mpzl1, Mst1r, Mtmr14, Myo18b, Myo1c, Myo1h, Nab2, Ncstn, Ndrg1, Ngef, Nipal1, Nipsnap2, Nlgn3, Noct, Nphs1, Nrbp2,
Nrgn, Osgin1, Peg10, Per1, Pglyrp1, Pgm2, Phka2, Phyhd1, Pim3, Pitpnm2, Pla1a, Pla2g7, Pld1, Plg, Plpp2, Pofut2, Rbp4, Ppp1r3c, Prdx4, Prex2, Prkab1, Prxl2a, Pskh1, Pttg1ip, Pxdc1,
Rab4b, Rbbp7, Rbpms, Reck, Retnlg, Rffl, Rnf144b, Rpl26, Rpl36-ps12, Rpl38-ps2, Rps12-ps3, Rrbp1, Rrm2b, Scap, Scarb1, Selenop, Sema6b, Serinc5, Serpina1e, Serpinf2, Sfxn2, Sgce, Slc12a4, Slc22a27, Slc25a29,
Slc2a1, Slc2a4, Slc35e1, Slc38a10, Slc41a3, Slc4a9, Slc67a1, Slc6a19, Slco2a1, Smpd1, Snx12, Soat2, Sorbs3, Spcs3, Srpk2, Srsf3-ps, St3gal1, Stk10, Styk1, Tacc1, Tbc1d16, Tcn2, Tectb, Tfdp2, Tfpi,
Ticam1, Tnfaip2, Tnfsf15, Tom1, Tpp1, Tram2, Trf, Tspan9, Uba52, Ubqln2, Ubr2, Ubxn8, Upk3b, Usp18, Vldlr, Vwce, Wbp1l, Wnt4, Ypel4, Zbtb16, Zdhhc9, Zer1, Zfp618, Zswim4, Zyx

Down-regulated or lower (250):
2410004B18Rik, Acer3, Ahsa1, Akr1c19, Alad, Angptl4, Ap1s3, Api5, Appl1, Atxn3, B4galnt3, Bcl7a, Bivm, Bmp8b, Bok, Btbd3, Cacybp, Cbx1, Ccdc124, Cdca7l, Cetn3, Chordc1, Coil, Crls1, Cs,
Csk, Csrp2, Dcun1d5, Ddx10, Ddx21, Dnaja1, Dnajc2, Dnajc21, Dnttip2, Dph1, Dpy30, Dtwd2, Dusp12, Eif3s6-ps4, Eif5, Eno1b, Epb41l4b, Erfe, Faim, Fancb, Fbxo40, Flvcr1, Fubp1, Gar1, Gemin6,
Gimd1, Gm10076, Gm10132, Gm10146, Gm10175, Gm10193, Gm10335, Gm12693, Gm12918, Gm13237, Gm14026, Gm14117, Gm15542, Gm18551, Gm21596, Gm31520, Gm43096, Gm5776, Gm6563, Gm7666, Gm7862, Gm8036, Gm9762, Gm9843, Gm9892,
Gnptab, Gpatch4, Gpd2, Gtf2h1, Gtf3c6, Gtpbp4, Hirip3, Hnrnpa2b1, Hnrnpdl, Hsf2, Hsp90aa1, Hspa4, Hspd1, Hsph1, Iba57, Ica1, Igfbp5, Igsf11, Impa2, Kbtbd8, Kif2a, Sco1, Klf10, Klhl8, Kpna4,
Kras, L2hgdh, Lbhd1, Lect2, Letm1, Lin54, Llph-ps2, Lmnb1, Lrrc8b, Lsm2, Ltv1, Mark4, Mars2, Mcm10, Med21, Mettl16, Mlh3, Mns1, Mrpl32, Mrpl9, Mrps18a, Mrps2, Mrps22, Mrps23, Mtres1,
Mup7, Myef2, Naa15, Naa30, Naa50, Nat10, Ndufa12, Nkrf, Noc2l, Nol11, Nop16, Nudt4, Nup35, Ociad2, Ola1, Pak6, Pcnp, Pde12, Pdss1, Pdss2, Pfdn2, Pgd, Phax, Plaa, Pnn,
Pno1, Pnpt1, Pola1, Pole3, Polq, Ppa2, Ppid, Ppp1r11, Ppp5c, Prkag2, Prkrip1, Prorp, Prpf38b, Prps1, Prpsap2, Psmd14, Ptges2, Ptges3, Ptk2b, Qng1, Rars2, Rasal1, Rbis, Rbm27, Rcn2,
Rexo2, Rnf138, Rnf8, Rpa1, Rpia, Rpl14-ps1, Rpl30-ps9, Rpl31-ps8, Rpl39-ps1, Rpp40, Rprd1a, Rps12l1, Rps15a-ps7, Rps16-ps2, Rpusd2, Ryr1, Sack1b, Sertad4, Simc1, Six4, Skp1, Slc16a10, Smco4, Smim11, Smlr1,
Snrpa1, Snupn, Spc24, Spryd7, Ssbp1, Stip1, Syncrip, Taf4b, Tcea1, Tdp2, Tgm2, Thg1l, Thumpd1, Thumpd3, Timcc, Timm9, Tjp3, Tmed2b, Tmem266, Tomm70a, Top2b, Trmt6, Ttc21b, Txnl4a, Ube2q2,
Ube2v2, Ubtf, Uchl3, Uchl4, Uchl5, Uhrf2, Unc13b, Upf3b, Usp14, Utp14a, Utp18, Utp6, Vgll4, Wrnip1, Xxylt1, Yars2, Zbtb11, Zbtb44, Zcrb1, Zfp280c, Zfp706, Zfp770, Zfp809, Zmym1, Znhit6

Study: GSE135878
